Organism: Homo sapiens
Source: Harmonizome dataset LINCS L1000 CMAP Chemical Perturbation Consensus Signatures
Set type: small molecule perturbation
Association: gene-small molecule associations by differential expression of gene following small molecule perturbation
Measurement: gene expression by L1000 assay

Increased expression (270):
SRF, SLC14A1, GAPDHS, SLC30A4, PPP1R2C, RPUSD2, CDC25A, ANKRD27, GALNT3, INTS8, CBFA2T2, FOXE3, TUG1, NDST4, CNKSR2, NAA50, UTF1, FGFR3, TMEM158, MTAP, RARS1, RCL1, TRAPPC11, LPA, MLANA,
TKTL1, PROP1, WNT5B, PACC1, GPC5, MYD88, NOTCH2, SOCS2, PARP11, SGCD, NCAPD3, ETF1, TSSK1B, DNMT3L, MEPE, NANOG, HAUS6, CTAGE11P, GLRA3, S100A5, EGR4, ZER1, FOCAD, SLC12A1, RNF114,
TRPM1, GPR6, CASC3, ZNF204P, NUP155, HRH4, CCNE1, ZNF142, CDC40, LRRC15, ACP3, PPP1R17, AKAP3, CFAP43, LDB3, SIM2, OR2J3, SMARCA2, SMG7-AS1, DEFB126, DDX42, GCNT2, RFPL2, TLR8, MCM10,
FEN1, ZNF692, CRISP2, PRM2, SUV39H2, PAPOLB, TCEAL2, AVPR2, ZNF613, ERMP1, ZNF257, MRM2, MEIS2, GPATCH1, CDADC1, PSME3, POLE, GCM2, RBL1, PSMC1, TARDBP, MNS1, RAD51, PEX11A, KLF10,
FECH, DDI2, BUB1B, SF3B3, ZNF287, DGS2, FOLH1B, RRAGA, ADPGK, BTC, DCTD, EIF2AK2, ZNF492, HIRA, MC3R, SEPHS1, WDR26, ST8SIA3, SNRPD3, RXRA, GRM7, RIBC2, KCND1, AQP2, ADAM29,
CNOT9, UPF2, PLEKHA2, CYB5R3, HDAC2, MFN2, DLK2, PPAT, MPPED2, DRD5, NSD1, RIMS1, FAM111A, PRC1, LIMS2, PDS5B, CELA3B, OR2J2, INTS7, RYR2, RAB15, CCR3, PCDHB8, MTNAP1, AEBP1,
ITGB1BP2, TTLL12, STK38, RFWD3, ZNF177, RAB30, ZNF185, DHX57, LPAL2, JAK2, LRRC14, ASIC3, HK1, VPS33B, NUP133, REG1A, PAGE4, GFI1B, SLC8A1, LIN28A, TM9SF2, SYN3, SHQ1, OGFOD2, WNT3,
RNF41, HERC5, ARIH2, MYO3A, CTPS1, SESN1, YWHAH-AS1, H2BC21, SPTA1, GYPA, BRCA2, RS1, CHAF1A, TRIP12, STEEP1, GTF2A1, CAMK1G, BLM, CDC16, TPTE, SAMM50, ZBTB3, GTF2E1, KIR2DS4, SLC45A2,
PLPPR2, TUBG1, RANBP6, CTRL, YY1AP1, KLHL9, NIPAL3, EPB42, PRPS1L1, PKD2L2, RECQL4, POP1, IAPP, STIL, CHAF1B, CLSTN1, RRM2, FOXA1, PRUNE1, STYK1, UBN1, RRP1B, NSG1, DGKB, OBI1,
COMP, KRI1, PMEL, CABYR, ARHGAP1, ABCC10, DOP1A, UCP1, MCM5, MAGEB1, BLCAP, GNPTAB, TBX21, CPA1, COL8A2, CCN5, MORC3, LNPEP, H1-2, PADI4, AMELX, TMEM127, TMEM177, STK26, MAP2K4,
TAX1BP3, SLC25A14, CELA2A, SLITRK3, SLC25A17, RHD, CORIN, PPP1R1A, IFNA1, HSD17B1, PRRX2, WDHD1, DIAPH3, HOXD9, DMP1, TRIM14, NEK3, BRDT, ADIPOR1, CSE1L

Decreased expression (198):
ICAM1, EGFR, SPRY2, EDEM2, BCL6, NFKBIA, NFKB1, RNF39, MOCS1, CXCL14, CLSTN3, TNIK, CFDP1, TRAF1, ERO1A, SPTBN1, TMEM243, MTUS1, MORC4, DDR2, WHRN, OSMR, SLC12A7, MAFF, CTSE,
ARMCX3, SFTPB, RELB, FSHB, IL21R, TMEM260, DEFB4A, TMEM135, RPS25, NOP53, RIN2, SGCE, MINDY1, SAMD4A, HOXB7, GJA4, GOLIM4, WDR48, CHD9, NPC1, GRK5, RPL26, LAMA2, ACAD10, EDEM1,
TPPP, SEC24C, IFNGR1, LAPTM5, DDAH2, BDH1, EBF2, ITIH5, CORO1B, HDAC11, PPA1, HOXB3, KLF9, TP53BP2, SLIT2, SLC38A7, NRIP1, TAF1D, SFTPC, ABLIM1, ADORA2B, MAPK13, TLR2, RHOH, DELE1,
P2RX4, GSN, PCBD1, RPL35A, RNF122, ASXL1, ITPKC, CCKAR, NUP210, NAT9, GRB10, S100B, VIM, BMP2, LAX1, TSC22D3, TNFSF10, HS1BP3, SOWAHC, IL19, CD53, FBRS, ARID5B, ARHGAP15, KIF5A,
RENBP, TCF7, CTTN, ACAT1, SULT1C2, ARID5A, IL36G, PTPN2, RPS27L, ECHDC3, BCKDHA, FTL, NGF, MYO7A, ADAM17, AHR, DNAJC10, CRYAB, DUSP10, MFNG, SETD5, ZNF224, SCP2, CXCR4, SERPINB1,
ZFP36, TLE3, PRKCD, GADD45G, RBM39, FLRT3, RPL23AP32, A2M, F2R, PLA2G4A, PDIA4, TBX6, PLEKHA1, RALGDS, RARA, DSG3, SIK2, MAGEH1, DPH5, CLIP1, LYRM4, RNF19B, SNX24, ZBTB35, RPL11,
WSB1, HEY1, BEX1, ICAM3, ANKRD49, SIRT2, CLDN5, FTO, CD34, PTPN6, ZBTB38, PTCH1, RPL35, TNIP2, PCDHB11, ICOSLG, RAB31, HBP1, CSF1, GEM, OSBPL1A, PDE1C, LDLR, KCNK1, HOXB2,
HPSE2, PLA2G4C, RPL36, PELI2, PGLYRP4, CNN3, SASH1, RPLP2, CLEC2B, FMO2, AVPR1A, ADGRL3, PROS1, EPS8, TMPRSS11D, GCNT3, DCP1A, UNC13A, TRIM9, PLPP3, SACK1E, CD3D, CAMK1

Set: BRD-K56868780
